Gene set: Methyl-Parathion
Species: Homo sapiens
Database: Enrichr library LINCS L1000 Chem Pert Consensus Sigs
Set type: genes differentially expressed after treatment with a drug or compound
Resource: https://maayanlab.cloud/sigcom-lincs/#/Download

Up-regulated or higher (247):
ABAT, ADCY1, ADH1B, ADH5, ADO, ADRB2, AGT, AHCYL2, AHNAK2, AKAP11, ALOX5, ANG, ANK2, ANKRD27, ARHGDIB, ARL14, ARMC9, ASAP2, ASCL1, ATP2A2, BCL2, BEX1, BMP2, BNC2, BPGM,
BPIFA1, C2CD5, C3, CA12, CALB1, CAPN9, CAPRIN2, CBS, CD19, CD22, CD9, CDK14, CEACAM7, CHI3L1, CLTB, CNDP2, CNOT4, COL16A1, COL4A5, COL4A6, CREB3L2, CX3CR1, CYCS, CYFIP2, CYP1B1,
DBF4, DCPH1, DDX3Y, DHRS2, DMPK, DNAJC12, DNAJC6, DNM1L, DPP6, DSP, DTX4, DZIP1, ECM1, EEF1A2, EIF1AY, EIF2AK3, EIF4E, ENAH, ENO2, EPHB2, F12, F3, FABP1, FAIM2, FASN,
FGF1, FLRT3, FMO2, FXYD3, GABBR1, GALNT11, GATA3, GBP1, GGA3, GLB1, GLS, GPC3, GPI, GRIA2, GSDME, HEPH, HK2, HLA-DQA1, HMGB3, HMGCS2, HPGD, HSPA13, ID3, IKZF1, IL17RB,
IL1A, IL7R, ISLR, ITGB1BP1, ITGB7, JCHAIN, KAT2B, KCNK12, KDM5D, KIAA0753, KRAS, KRT19, KRT20, KRT6A, L1CAM, L1TD1, LAMA3, LCK, LPL, LPXN, LTBP1, LTN1, MAMLD1, MAOA, METTL17,
MFAP4, MGLL, MID1IP1, MLPH, MME, MRPS30, MS4A1, MSMO1, MTR, MYBL1, MYH10, NAA15, NOTCH1, NRIP1, NUP205, NUP85, OGN, OSBPL10, OSBPL3, P2RX5, PALLD, PANK3, PARP2, PAXIP1, PDGFRA,
PDZK1, PFKM, PFKP, PGAM1, PIEZO2, PIK3C2A, PLAGL1, PLAT, PLCE1, PLEKHJ1, PLXNA2, PNISR, PNMA2, POLR2I, POU2AF1, PPARG, PRUNE2, PTGER4, PTPRD, PTPRE, PXDN, PYROXD1, QPRT, RAP1GDS1, RAP2A,
RASGRP1, RCBTB2, RET, RFTN1, RGS20, RGS4, RHOBTB3, RIMS3, RNF111, ROCK2, SAMD4A, SATB2, SCG5, SCNN1A, SERPINA1, SERPINB5, SERPINE2, SETBP1, SIRT3, SLC14A1, SLC2A1, SLC35D1, SLC38A1, SLC39A6, SLC4A7,
SMAD7, SMC6, SNAI2, SNAP25, SPINK1, SPINK4, SPOCK1, SPOCK2, SPON1, SRGN, STAM, STMN2, TASOR2, TBCB, TBX3, TCF21, TCL1A, TFF1, TFF3, TGDS, TGFBI, THBS1, TIAM1, TIGAR, TIMM9,
TMEM147, TMEM255A, TNNT1, TRIM21, TRIM37, TRIO, TRPC1, TTC39A, TUBB2B, TULP3, UBQLN2, UGT2B17, UPK1A, UPK1B, USP9Y, VPREB1, WASHC4, WFDC2, WT1, XAF1, XYLT1, ZFP36L1

Down-regulated or lower (242):
CSGALNACT1 INHBB KRT15 TREM1 KYNU KLK11 ZSCAN18 ANXA1 NPDC1 MAPK13 IARS2 PDE4B ARL4A TCIM ARFGAP3 NOTCH3 AZIN1 TSPAN13 RAB13 SLC22A4 NFIB FCGRT IL13RA2 MT1F KLHL21
IGFBP5 COL9A3 EDN3 TOR1A EDNRA ENTPD1 CYBA PDGFC EIF2S3 APOBEC3B PPA1 COL6A2 C2CD2 CP EPCAM ECE1 LMO2 CALML5 PRKCH BCAT1 CD302 MAPKAPK2 DKK1 CADPS2 TMED3
MYO5C ALCAM CD40 MT1H SPARCL1 CDC42 CNPY3 CPD CD93 CD14 LY75 AKR1C3 SOX9 TMSB15A QPCT ARHGEF3 RAD23B LYVE1 IFRD2 MPO EIF5 PGF FOXG1 RBPMS ARHGAP29
CIAO3 PRPF4 MT1HL1 BASP1 MYLK JAM3 CXCL5 SLC31A1 STEAP1 SDC4 GNAS LYN WBP1L VPS37B LTBP3 ROBO1 EPHA3 ANOS1 KLK10 CLEC11A BGN BCL2A1 HSD11B1 CA2 LSM5
AGR2 S100A9 SPRY1 PLCB1 DIRAS3 PCSK5 TMEM45A TMC5 PLBD1 CRIP1 RBM47 SERPINB4 ADIRF PLAAT3 MS4A4A ARG1 VWF CADM1 NINJ1 NPTX2 TFDP2 SNX11 GPER1 P4HTM JOSD1
TYMS PDP1 DRC9 FABP7 DPYSL3 ARMCX6 HOPX FCER1G TFPI MLLT3 CPVL NRCAM KAZN CRYBG1 VNN1 KMO SEMA3A NDN EPS8 RNASE2 CD300A TMEM204 SLC6A14 DKK2 MAP7
CD55 MALL CALML3 MT1X BACE2 PROM1 TFPI2 CHMP4A GNS STC1 CXADR MT1G MAP3K8 NUSAP1 ALDH1A1 CTSH ADGRF5 TSPAN8 CRAT PI3 MANSC1 SLC2A3 S100A12 ADCY2 WIF1
MT1E HEBP2 TXN ERP44 TM4SF1 ZNF586 CHMP6 PDIA3 PON3 MT2A BID TAL1 DACH1 CASP10 FPR1 CRK PLS3 CES1 PLXDC1 C5AR1 IDO1 SAT1 ATP9A NFATC3 KLK5
GPM6A TOB1 COL3A1 CD36 ABHD6 S100A10 PCLAF TDO2 PALMD RDX GOLM1 APOLD1 CXCL9 MAFB SPINK2 GSTZ1 MGP UCHL1 EMCN HEY1 ASPN CALCRL EIF3I CRIP2 MAP4K4
MAGEH1 HLA-B RGCC CLEC2B ALAD TENT5A NR1H2 TNFAIP6 NDFIP1 PGD COL5A2 DEPTOR AOPEP ZNF544 ACTA2 ST18 TSPAN4
